Organism: Homo sapiens
Source: Enrichr library RNAseq Automatic GEO Signatures Human
Set type: genes differentially expressed between conditions of a GEO RNA-seq study

Up-regulated or higher (250):
ABI1, ABRAXAS1, AC017081.1, AC017081.3, AC138969.4, AGER, AKIRIN2, AP3M2, ARFRP1, ARRDC2, ASB7, ATF3, ATF4, ATG14, AUNIP, BANP, BBC3, BCL2L11, BCL6, BCL7B, BET1L, BICRAL, BRD2, BRF2, BTG3,
C18orf54, C19orf48P, CATSPERH, CCDC174, CCNB1IP1, CCNG2, CCNL1, CDR2, CDT1, CDYL, CEBPG, CEP95, CGAS, CHAC1, CITED2, CLK2, COMMD3-BMI1, COQ10B, COX10, COX19, CREBRF, CSNK1G1, CSRNP2, CTC-429P9.4, CTD-2192J16.15,
CTD-3074O7.11, CXCL2, DCP1A, DCUN1D3, DDIT3, DEDD2, DHRS13, DNAJB9, DTL, DUS4L, DUSP1, EEF1AKMT3, EGR1, EIF1, EPC1, EPC2, ERRFI1, ESCO1, ETV6, FAM110A, FAM156A, FAM220A, FAM53C, FBXL12, FBXO34,
FHIP2B, FOS, FOSB, FRAT2, FRS2, GADD45A, GADD45B, GCC1, GGNBP2, GNA13, GPBP1, GRPEL2, H2AC25, HECA, HERPUD1, IER2, IER3, ING1, ING2, IRF2BP2, IRS2, ISL2, ITFG2, ITPRIP, KCMF1,
KCTD6, KCTD7, KLF11, KLF5, KLF9, KRABD4, LCA5, LIN37, LIN54, LINC00680, LURAP1L, LY6G5B, MAFG, MCTP2, MCTS2, MED30, MEF2D, MEX3C, MLLT10, MSANTD4, MSL2, MXD1, NAT9, NCOA7, NFIL3,
NR1D2, NR2C2AP, NR4A2, NR6A1, NRIP1, OTUD1, PALB2, PDE7B, PELI1, PER1, PEX11B, PHF21A, PIM1, PLEKHF2, PMAIP1, PNRC1, POLR3F, PPM1D, PPP1R15A, PRELID3A, PRKG1, RAB33B, RASSF1, RGS2, RIMBP3C,
RND3, RNF146, RNF168, RNF44, RNF6, RNF8, RP1-241P17.4, RP11-201K10.3, RP11-453E17.3, RP4-539M6.19, RPAIN, RPL41P2, RPLP0P6, RSPH3, RUMY3, RYBP, SCART1, SCNM1, SENP6, SESN2, SIAH1, SIAH2, SIRT1, SLC25A25, SLC25A36,
SLC25A38, SLC2A3, SLC2A4, SLC38A2, SMG1P7, SMG9, SMOX, SNAI2, SPRY2, SPRY4, SRGAP2B, SRGAP2C, STXBP2, SYTL1, TERF2IP, THAP3, TIPARP, TMEM167B, TMEM91, TRAF4, TRIM38, TRIM39, TSC22D1, TSTD2, TVP23C-CDRT4,
UBALD1, UBE2W, UIMC1, USP18, USP53, VAMP1, VEGFA, WAC, WASL, WTAP, XBP1, XPA, YPEL2, YY1AP1, ZC3H12C, ZCCHC7, ZFAND1, ZFP36L2, ZFP37, ZNF12, ZNF133, ZNF148, ZNF181, ZNF184, ZNF217,
ZNF235, ZNF254, ZNF282, ZNF322, ZNF331, ZNF354A, ZNF410, ZNF419, ZNF441, ZNF473, ZNF496, ZNF552, ZNF564, ZNF589, ZNF600, ZNF627, ZNF628, ZNF689, ZNF700, ZNF709, ZNF766, ZNF770, ZSCAN29, ZSWIM9, ZXDB

Down-regulated or lower (250):
ABT1, AC006538.4, AC092651.1, AC112497.1, ACTB, ACTC1, ADGRL3, AGPAT4, AHNAK, AHNAK2, AL135787.1, AMD1, ANKRD36B, ANKRD52, ANLN, AP003068.18, APAF1, ARHGEF11, ARL2-SNX15, ARSB, ARSI, ASXL2, ATP11A, ATP2B4, ATP5MC1,
ATP8B1, ATPSCKMT, B4GALT5, BCL3, BDKRB1, BDP1, BFSP1, BICD2, BIRC6, BOK, BORCS8-MEF2B, BRD3OS, CACNG4, CADM1, CANT1, CCDC144BP, CCDC71, CELSR1, CELSR2, CELSR3, CEMIP2, CFAP20DC, CFAP54, CH507-9B2.3, CHST3,
CIBAR1, CNOT12, COX16, CRYBG1, CSPG4P11, CTD-2331H12.8, CTD-2369P2.12, CTD-3092A11.1, CTNND1, DICER1, DIRAS3, DIXDC1, DOLK, DST, DYNLL1, EIF4A1P10, EIF4EBP2, ENO1P4, EP300, EPGN, EPPK1, ERCC6L, EXOSC4, EXTL3, FADD,
FADS3, FAM120B, FAT4, FLNA, FRAS1, FYCO1, GABRQ, GAPVD1, GBF1, GJB3, GLTP, GOLGA1, GPRC5A, GREB1L, HARBI1, HCFC1, HECTD4, HEG1, HELZ, HELZ2, HERC1, HOXA13, HPS6, HSPA1A, HSPA1B,
HSPA2, HSPG2, HTT, IFNAR1, IFT70B, IGSF10, KBTBD4, KDM5A, KLF2, KLHL9, LIG4, LPCAT1, LUZP1, MAGEA3, MALSU1, MAP1B, MARS2, MED7, MFAP3L, MGA, MGAT5, MICOS10-NBL1, MIDN, MKI67, MMACHC,
MTCL2, MTERF1, MYLK, MYO18A, MYO9B, MYT1L, NBEAL1, NBPF10, NBPF14, NBPF20, NHLRC2, NOSTRIN, NOTCH2, NPFFR1, NPIPB3, OBSCN, OSGEP, PCDHB12, PDGFB, PDPK2P, PEAK1, PET100, PLAU, POLR3A, POMT2,
PPL, PPP1R10, PPP2R1B, PRMT2IP, PRR14L, PRR19, PRRC2B, PSG4, PURB, RBBP4P1, RBM12, RBM12B, RC3H1, RELL1, RHOQP1, RNF145, RNF213, RP11-187C18.3, RP11-219A15.1, RP11-290H9.2, RP11-392E22.9, RP11-435I10.4, RP11-5A19.5, RP11-73M18.2, RP3-337H4.6,
RPTOR, RTL6, SALL2, SAMD9, SCN1A, SEC16A, SHISAL1, SKIDA1, SKP2, SLC16A4, SLC35F5, SLC46A1, SMCR8, SMG1P1, SMG1P4, SMG8, SNTB2, SON, SPA17, SPTBN1, SUMF1, SYNPO, SYNRG, SZT2, TBC1D13,
TBC1D3C, TCEA1P2, TENT5B, TIMM8A, TLN1, TLR4, TLR6, TMEM115, TMEM127, TNIK, TPRG1L, TRIM32, TRIM47, TRIM56, TRMT10C, TSLIG3A, TSPAN14, TSPYL1, TUBA1C, TUBA4A, TUBB, TUBB4B, UBAP2, UBE2SP2, UHMK1,
URGCP, UTP3, UTRN, VAMP3, VANGL1, VLDLR, VPS13A, VPS13D, VPS18, VPS53, WDFY3, WDR17, WDR81, WWOX, ZC3H4, ZC3H7B, ZC3HAV1, ZCCHC2, ZNF114, ZNF221, ZNF345, ZNF506, ZNF638, ZNFX1, ZZEF1

Set: Mitocpr Surveillance Mitochondria Import GSE96726 2
Study: GSE96726
